Gene set: CPC015 MCF7 6H-l-803,087 trifluoroacetate-10.0
Species: Homo sapiens
Database: Enrichr library LINCS L1000 Chem Pert
Set type: genes differentially expressed after treatment with a drug or compound
Resource: https://clue.io/

Up-regulated or higher (3):
- AAK1 (AP2 associated kinase 1)
- DNTTIP2 (deoxynucleotidyltransferase terminal interacting protein 2)
- NPRL3 (NPR3 like, GATOR1 complex subunit)

Down-regulated or lower (8):
- COL11A1 (collagen type XI alpha 1 chain)
- COL16A1 (collagen type XVI alpha 1 chain)
- GNAT1 (G protein subunit alpha transducin 1)
- HSPG2 (heparan sulfate proteoglycan 2)
- KLHL26 (kelch like family member 26)
- NPAS2 (neuronal PAS domain protein 2)
- RADX (RPA1 related single stranded DNA binding protein, X-linked)
- TBC1D1 (TBC1 domain family member 1)
